Traf4-Overexpressing Castration-Resistant Tumors Castration-Responsive GSE154029 1
Homo sapiens, Enrichr library RNAseq Automatic GEO Signatures Human

Study: GSE154029
Set type: genes differentially expressed between conditions of a GEO RNA-seq study

Up-regulated or higher (250):
ABC14-864958H18.2, ABHD2, AC007192.4, AC243687.1, ACLY, ACTMAP, ADAM7, AEN, AKAP12, ALAS2, ALDH3B2, AMER1, ANGPT2, APLN, ATP5F1AP7, ATP5MF-PTCD1, ATP8B2, BACE2, BCAP31P1, BCKDHA, BHLHA15, BUB1, C1orf116, C2orf72, C3,
CA9, CAMKK2, CBX2, CCDC86, CCDC88C, CCDC97, CDK5RAP2, CENPF, CHERP, CIC, CIT, CIZ1, CLPB, CNKSR3, CNOT1, CREB3L1, CSPG4P10, CSPG4P11, CSPG4P12, CYP27B1, CYP2T1P, DARS2, DNAAF5, DNAJC11, DPP4,
DTX4, DUSP4, DUSP7, E2F8, EARS2, EHD1, EHD3, EPOP, ERF, ESRP2, FAM222A, FAM27E3, FAM53C, FASN, FJX1, FKBP5, FLII, FLNC, FZD5, GCN1, GCNT1, GCSHP5, GEMIN4, GLP1R, GLYATL1P4,
GOLGA2P10, GPR153, GRIN3A, GRPR, GSE1, GUCY1A1, H3P6, HASPIN, HBA1, HBB, HBG2, HCFC1, HEATR1, HECTD3, HES6, HIP1, HK2, HMGA1, HNRNPUL1, HNRNPUL2-BSCL2, HPGD, HSPB7, HSPG2, HTR6, HUWE1,
IGF2R, IKBKE, INCENP, INTS3, IPO4, IQGAP3, IRS2, ISCA1P1, ITPR3, KCNAB2, KDM1A, KDM2B, KHSRP, KIF20A, KIF3C, KLF2P1, KLF4, KLHL29, LASP1, LBH, LMNB2, LOX, LPAR3, LRRC59, LSM12P1,
MAP1S, MCCC2, MDC1, MED12, MEX3A, MFHAS1, MICAL2, MKI67, MTOR, MYBBP1A, MYC, MYO1E, MYOD1, NACC1, NALF2, NCAPD2, NCAPD3, NFRKB, NOTCH1, NUP188, NUP214, OAS3, ODF2, PDZRN3, PLEKHH1,
PLXND1, POGK, POLR1A, POM121, POM121C, PPP6R1, PPRC1, PPT2-EGFL8, PREP, PRKDC, PRMT2IP, PRPF8, PRRC2A, PRUNE2, PXDN, RALGDS, RANBP10, RAVER1, RBM15B, RCC2, RHBDF2, RNF44, RORC, RP11-1035H13.3, RP11-1212A22.1,
RP11-12A20.6, RP11-152F13.13, RP11-22B23.2, RP11-345P4.6, RP11-435I10.4, RP11-458D21.5, RP11-561C5.4, RP11-598D12.4, RP11-80H18.3, RP11-864I4.1, RPS6KA1, RRP1B, SACK1D, SEPTIN3, SETD1B, SF3A1, SF3A2, SH3PXD2B, SHROOM2, SHROOM3, SIPA1L2, SLC16A8, SLC22A2, SLC35A4, SLC43A1,
SLC45A3, SLC5A6, SLC7A1, SMC1A, SMG1P4, SNCA, SNRNP200, SOX12, SPEN, SPNS2, SPOCK1, SRCAP, SRP9P1, ST3GAL1, STK39, TBX10, TCAF1P1, TCF3, TCOF1, TENM1, TENT5C, TFRC, TICRR, TIMELESS, TMEM184C,
TNRC18, TNXB, TOP3A, TOX3, TRAK1, TRRAP, TSKU, TSPY4, TSPY9, TSR1, UBAP2L, UHRF1, URB1, UTP14A, UTP4, WASF2, WIZ, WWC1, ZBED4, ZBTB12, ZBTB45, ZC3H18, ZC3H3, ZNF646, ZNF74

Down-regulated or lower (250):
DZIP3 TMBIM4 IRX2-DT PALM3 FAM231D SNAP25 GPM6A CYP46A1 MTHFD2L C1QTNF4 RPL7AP11 PHACTR1 RLN2 HTR2C OSTM1 KDM5A RAB3GAP2 ANKRD12 RP11-402K9.1 BP-2189O9.2 NTNG1 ATP5MGL ZNF441 PPIAL4G REEP5
OR8G5 FGF23 TMEM121 BBIP1 FAM174A GAS2 PRSS27 SGCB SVIP TCEAL9 CCDC88A GRIK2 SCX HIGD1A RP11-542C16.2 PCDHB9 SELENOT ANKRD36C ATF7IP2 PCDH11X GALNT3 NFIA PRSS22 GRAMD1C APIP
RP11-326A19.5 C18orf32 CCDC122 DCUN1D1 CFAP69 RP11-1305N21.3 SMCO3 AC073065.3 CRABP1 CCDC144BP RP11-1081M5.3 ZMAT1 KCNJ15 INTU MYLK3 AMIGO2 ORMDL1 MISO1 PLGRKT RP13-492C18.2 SUSD4 APOL6 ST20 ARID4B SPTLC3
SCD5 KYNU GP1BB OPRK1 GSG1 RP11-434C1.4 MOV10L1 DDX11L10 TBC1D8B OR2A20P CARTPT TMEM191B AC079150.2 RIMS1 OPHN1 NUDT7 NOPCHAP1 PIGX TMEM50B HECTD2 MANEA SHH ZFY ALPK1 PNISR
ATP1B1 FAM3C ADGRV1 RIDA HES1 TMEM38B FER1L4 ABCC6 AC011043.1 ENPP5 ASNSP1 CSPP1 SELENOM METTL21A SRRM3 A1BG CLU CCDC144A ARL6IP5 SCGB3A1 EFCAB11 TMEM144 RCN2 EGFL7 MELTF
PRRG3 AC008914.1 HOXB6 MROH7 IL36RN ZDHHC21 SERF1A ETFRF1 NANOS1 CSF2RA RPL26P3 ANKDD1A CA3 DYNLT3 PCSK1N PCDHA4 ADAM32 ICA1L LYPD6B KLK10 MCMDC2 RP11-64C12.3 GIPR CAPS VIPR2
CTD-2510F5.6 SKP1 SLC38A9 CTD-2192J16.22 LRRCC1 MACIR MRO FBXO15 ANKRD26 GNG10 RPL21P122 RFX3 ZBTB20 WNT2B ARMCX7P LPAR6 CIBAR2 AC133551.1 RPS4XP5 CH507-9B2.9 SESN1 RAP1B ZNF91 CAMK2A CHAC1
ABCA9 RPS15AP6 ATRX ZNF680 ABCC6P2 MRPS6 SORCS1 RWDD3 CTD-2021K4.1 TNFRSF6B CA13 RP11-124L9.6 FAM228B TMOD1 CTD-2369P2.12 BORCS7 ENPP4 CDC42EP1 AKAP9 ARID4A ANKRD36 CTC-359D24.3 SLC13A5 FZD3 AOC1
FCRL5 XAF1 ADAMTSL3 BBS5 AC110615.1 SEC62 PARP8 AC007906.1 MPC1 SERPINA3 RLN1 RP11-192H23.4 RNASEL KRT8P15 GLIPR1L2 OCLN CFAP210 TRIML2 CWF19L2 ZNF506 B3GNT7 BAZ2B NPBWR1 FBXO2 LHFPL5
DEGS1 NEK1 DNAJC12 REEP3 SYT1 SMIM30 RBMS3 CH17-472G23.2 NTRK3 CD55 RASL10A CFD CHI3L2 RNF13 ID3 MGST1 PEX11A RP11-437B10.1 IGF2BP2 ZNF177 CLDN14 KIF21A RSF1 CRIPAK PRELID3A
